CPC007 HT29 6H-geldanamycin-10.0
Homo sapiens, Enrichr library LINCS L1000 Chem Pert

Set type: genes differentially expressed after treatment with a drug or compound
Resource: https://clue.io/

Up-regulated or higher (167):
ABCC2, ABHD4, ACLY, ACP1, ACP2, ACTN2, AKAP13, AKAP8L, AKR1C2, AMACR, AMZ2, APEH, APOC4, APOL3, APOL5, ARL4C, ASGR2, ASRGL1, ATG4B, ATP11B, ATP6AP2, B3GALT1, BBLN, BRD3OS, BSPRY,
BUB1, C1orf56, C5, C6orf62, CACNA2D2, CACNA2D3, CACNG4, CASP1, CASP10, CASQ2, CBLL1, CCDC144A, CCL25, CD40, CDC14A, CDHR1, CDKL1, CEACAM7, CEBPB, CENPC, CENPN, CEP135, CFAP410, CFHR4, CFLAR,
CHRNA1, CHST5, CNOT8, CNTN1, COL11A2, COL4A3, COLGALT2, CRB1, CYP2W1, CZIB, DHFR, DICER1, DLK2, DNAH9, DNAJC6, DTX3, DVL1, EDA, EFNB1, EML3, ENSA, EPAS1, EPN2, ERC2, ERLIN1,
ERMP1, ETV5, EZH1, FABP1, FDFT1, FGA, FNBP1, FOXE1, FRS3, FSCN1, GADD45A, GDI2, GID8, GPRASP1, GRK6, GRM4, GYG1, GYPA, H2AC11, HBEGF, HEPH, HNRNPH2, HS2ST1, HSP90B1, HSPH1,
IFI44L, IGHM, INVS, ITGA8, JUN, KIF15, KLHDC2, KLHL21, LARP1, MAIP1, MAPKAPK5-AS1, MAVS, MCOLN1, MELK, MNAT1, MOG, MPC2, NPEPL1, NR4A2, NREP, OGG1, OLFML2B, OSER1, P2RY13, PCK2,
PCLAF, PHGDH, PKLR, PKP3, PLS1, PLXNA1, PNLIPRP1, PODXL, POLD4, POLG2, PRB1, PRKAG2, PTGDR, PTK2B, PTMA, REEP4, RFPL2, RFX1, RGS5, RITA1, RPA1, RPA2, RPL18, RPL31, SIKE1,
SLC22A1, SLC25A13, SLC30A10, SLC38A7, SLC3A2, SOX11, SPINK2, SSBP2, SSTR3, STIMATE, TGFB3, TMEM39B, TPM1, UTP25, YJU2, ZNF132, ZNF586

Down-regulated or lower (61):
- ACSBG1 (acyl-CoA synthetase bubblegum family member 1)
- ADAR (adenosine deaminase RNA specific)
- AHCYL2 (adenosylhomocysteinase like 2)
- ALX3 (ALX homeobox 3)
- AMDHD2 (amidohydrolase domain containing 2)
- ANO1 (anoctamin 1)
- APC2 (APC regulator of Wnt signaling pathway 2)
- ARL6IP4 (ARF like GTPase 6 interacting protein 4)
- ARMC9 (armadillo repeat containing 9)
- ASAP2 (ArfGAP with SH3 domain, ankyrin repeat and PH domain 2)
- ATP2B1 (ATPase plasma membrane Ca2+ transporting 1)
- ATP2B2 (ATPase plasma membrane Ca2+ transporting 2)
- ATP6V1D (ATPase H+ transporting V1 subunit D)
- ATXN10 (ataxin 10)
- BCLAF1 (BCL2 associated transcription factor 1)
- BDH2 (3-hydroxybutyrate dehydrogenase 2)
- BPESC1 (blepharophimosis, epicanthus inversus and ptosis candidate 1)
- BZW1 (basic leucine zipper and W2 domains 1)
- CARMIL1 (capping protein regulator and myosin 1 linker 1)
- CCDC33 (coiled-coil domain containing 33)
- CCDC40 (coiled-coil domain 40 molecular ruler complex subunit)
- CD163 (CD163 molecule)
- CDK5RAP3 (CDK5 regulatory subunit associated protein 3)
- CERS4 (ceramide synthase 4)
- CHRNA3 (cholinergic receptor nicotinic alpha 3 subunit)
- COPS8 (COP9 signalosome subunit 8)
- DHRS12 (dehydrogenase/reductase 12)
- DMC1 (DNA meiotic recombinase 1)
- DPP6 (dipeptidyl peptidase like 6)
- DPT (dermatopontin)
- DYRK1B (dual specificity tyrosine phosphorylation regulated kinase 1B)
- EPAS1 (endothelial PAS domain protein 1)
- FMO2 (flavin containing dimethylaniline monoxygenase 2)
- FXYD7 (FXYD domain containing ion transport regulator 7)
- GZMK (granzyme K)
- HS6ST1 (heparan sulfate 6-O-sulfotransferase 1)
- HTR5A (5-hydroxytryptamine receptor 5A)
- IGFALS (insulin like growth factor binding protein acid labile subunit)
- ITCH (itchy E3 ubiquitin protein ligase)
- KCNJ12 (potassium inwardly rectifying channel subfamily J member 12)
- LHCGR (luteinizing hormone/choriogonadotropin receptor)
- LHFPL6 (LHFPL tetraspan subfamily member 6)
- MFNG (MFNG O-fucosylpeptide 3-beta-N-acetylglucosaminyltransferase)
- MTCL1 (microtubule crosslinking factor 1)
- NR3C2 (nuclear receptor subfamily 3 group C member 2)
- NRAS (NRAS proto-oncogene, GTPase)
- OR2W1 (olfactory receptor family 2 subfamily W member 1)
- PAH (phenylalanine hydroxylase)
- RAB3GAP2 (RAB3 GTPase activating non-catalytic protein subunit 2)
- SLC17A7 (solute carrier family 17 member 7)
- SMNDC1 (survival motor neuron domain containing 1)
- TGM1 (transglutaminase 1)
- TGM2 (transglutaminase 2)
- UTP25 (UTP25 small subunit processome component)
- ZNF783 (zinc finger protein 783)
- ZNF79 (zinc finger protein 79)
- ZNHIT2 (zinc finger HIT-type containing 2)
- ZNHIT3 (zinc finger HIT-type containing 3)
- ZNHIT6 (zinc finger HIT-type containing 6)
- ZSCAN18 (zinc finger and SCAN domain containing 18)
- ZSCAN2 (zinc finger and SCAN domain containing 2)
